Gene list: LRRK2 knockdown 96h A549
Species: Homo sapiens
Database: Enrichr library L1000 Kinase and GPCR Perturbations
Set type: genes differentially expressed after knockdown, knockout, mutation or overexpression of the named gene
Resource: https://clue.io/

Up-regulated or higher (300):
A4GNT, ABCC10, ACOT11, ACTA2, ACVR1B, ADAM3A, ALX3, ANGEL2, ANKRD1, APOC2, ARHGEF28, ARID1A, ARL4D, ARSB, ASMTL-AS1, ATP4A, ATP4B, ATP6V1G2, ATPAF2, AVPR2, B3GNT4, BAZ2A, BCO1, BICRA, BTRC,
C1orf35, C6orf47, CA5B, CACNA1G, CADM4, CAV3, CBLIF, CCDC30, CCDC57, CCNT1, CCT8L2, CDC42EP2, CDH15, CDK11A, CDX4, CFAP410, CHIA, CHRNA1, CHRNB3, CHRNG, CLDN18, CLOCK, CMTR1, COX10, COX7C,
CPLANE2, CSF1, CSF2, CST8, CTDSPL, CTF1, CYLC1, CYRIB, DBP, DCAF13, DDX19A, DEPDC5, DHX34, DHX35, DHX58, DLC1, DOCK5, DTX3, DYRK1A, E2F2, EDRF1, ELF4, EML2, EXD3, EYA3,
FAM193A, FAM66D, FASTKD2, FBXO46, FCGR1A, FGF23, FKRP, FOXC2, FUT9, FXN, GCNT1, GCNT4, GDF11, GH2, GJB5, GKN1, GLP1R, GOSR1, GPR32, GPR63, GRIA1, GTF3C5, GTPBP1, GUCA1B, H3-4,
H4C1, HCFC1, HERC2P3, HLCS, HOXD11, HS3ST3B1, HTR7, HUWE1, ICOSLG, ID2B, IDUA, IFNA2, IFT38, IKZF2, IL1RAPL1, IL22, INE1, INSRR, IST1, ITSN1, KCNA10, KCNE2, KCNG2, KCNK15, KLF3-AS1,
KLK14, KMT2D, KRT19P2, KRT37, KSR1, LATS1, LIM2, LINC01587, LINC02249, LIPF, LOC100130741, LOC100131510, LOC100294145, LOC100507164, LOC100507284, LOC257152, LOC441601, LPCAT4, MAGEL2, MAP7D3, MAU2, MBD5, MBL1P, MCF2, MED20,
MEF2D, MEGF8, MIER2, MMP24, MMP27, MSTN, MT4, MTF1, MUC6, MYC, MYLIP, MZF1, NAA60, NDUFAF5, NEU2, NEU3, NHLH2, NKX2-5, NMRK2, NT5M, NUDT9, NUFIP1, OBP2A, OCLM, ODAD2,
OR1E1, OR1F2P, OR2H2, OR2S2, OR52A1, OR7C2, OR7E19P, PAPPA2, PARP11, PATZ1, PAX2, PDCD11, PDE1C, PEF1, PES1, PHF20L1, PHF8, PIK3C2G, PIK3R4, PKN2, PLCH2, POFUT2, POLR1G, POLR2A, PRPF31,
PTGDR2, PTPN14, QSER1, R3HDM1, RANBP3, RASGRF1, RBFOX2, RBM19, RECK, REM1, REN, RGS7, RNASEH1, RND2, RNF34, RNF40, RNF8, RNLS, RO60, ROS1, RPAP1, RPE65, RPL7A, RPL9, RPS10,
RPS15, RPS18, RPS20, RPS24, RPS6, SAMD14, SDHD, SEC14L1, SFSWAP, SHCBP1L, SHOX, SIGLEC8, SLC18A3, SLC28A1, SLC2A11, SLC2A4, SLC6A2, SMARCC1, SMG6, SNIP1, SNRNP200, SNRNP70, SOCS1, SOX1, SOX15,
SP2, SP3P, SPACA1, SYF2, SYN3, TAAR5, TBC1D22B, TBC1D30, TGOLN2, THRA, TLL2, TMEM238L, TNPO2, TNR, TP63, TPT1, TRAP1, TRIM13, TRIP11, TRMU, TTC4, TWSG1, UBOX5, UGGT1, URB1,
USP39, VENTXP1, VPS13B, WNT3, ZFAND3, ZFP36, ZFP37, ZKSCAN3, ZKSCAN5, ZMAT4, ZNF154, ZNF16, ZNF224, ZNF343, ZNF394, ZNF444, ZNF446, ZNF45, ZNF460, ZNF576, ZNF629, ZNF696, ZNF768, ZSCAN2, ZSCAN5A

Down-regulated or lower (300):
ICA1, PHF24, S100G, TSSK2, UMPS, LRRC3, FRMD4B, SNTB2, BMP3, MFAP3, PCDHA5, KIF24, MAK, HS2ST1, CCDC134, MTA2, KCNV1, PBOV1, ALX4, IGLV6-57, FAAH, BTBD7, STUB1, ATAD5, KLHL22,
SUV39H2, OPRL1, CRYGC, FNDC11, ONECUT2, EMC3, TMEM214, SNX1, IL17RC, ADAM18, MED7, MCHR1, ATP2B3, SLC25A42, OGFR, PKD2L2, RRAGB, PPP1R2, TULP2, LMAN2, P2RX2, DTX2, ITPKA, ASMT, FBXO41,
ANKZF1, NKAIN1, RENBP, DLGAP1, SLCO5A1, OR12D2, POU3F3, SOX30, ST8SIA2, HTR1D, SH3GL1, SIGIRR, RECQL5, ZSWIM1, PPP2R5C, EPOR, HTR4, MOS, HTR5A, NAGK, DHRS7, SLC7A5, WNT1, PRKN, ADRA1D,
CACNG1, TAF6L, TRIM3, SEMA6C, RXRG, RNF208, MAPK8IP1, LOC100128640, ING1, CNNM4, GPR25, ALLC, OCEL1, RPN1, KCNIP2, ZIC4, MRPS11, LMBR1L, FOXD2, SOX14, ESRRB, SLC15A1, GUCY2C, PFKFB4, SH2D3A,
KCNJ4, DMXL1, A4GALT, AMELY, APAF1, JPH3, SLC6A5, GPR31, ENOX2, TMEM74B, LOC100131298, CCDC70, PACC1, IGHG1, GRIK4, FOXD3, APBB1, IL9, KCNJ9, RPGRIP1, NTN1, C5AR2, VPS8, ANGPT4, AGFG2,
NUDT7, H1-6, TRMT9B, ABHD8, SFRP5, RTEL1, CEP162, UPF2, SCRT1, AKAP5, FAM114A2, C22orf46P, RGS12, REL, FKBPL, ST3GAL2, SIPA1, FGF12, PGK2, KIF18A, IL3, TPP2, ZNF174, PTCH2, CCDC40,
DEF6, BORCS6, PPEF1, AOC2, ETAA1, TACR1, ANXA2, SAP30L, PLSCR1, GIPC1, FOXL1, ACAP2, PVT1, PIN1P1, NAGA, ABCD1, DVL3, JAK3, MMP17, CDC25C, ACKR5, OR2B6, PPP1R2C, PLPPR2, CAPN5,
MINAR1, KHDRBS2, S1PR2, NOS2, STMN3, TOLLIP, PXN, CORT, TEX13A, MIP, OR10C1, HEXA-AS1, THPO, CRYBA1, CCAR2, TBL2, CYTH3, ZNF440, DNAJC13, TUB, STIL, CAMK4, PIWIL1, DLX4, TGFBI,
POLD1, IGH, ASIC3, MIIP, BTK, CCHCR1, PPP1R7, KIF20B, CENPT, RFXAP, USP32, HAUS5, RAD51, TTLL5, RBBP9, LINC01558, BAIAP2, CRYGA, INTS7, IGHA1, GFOD2, KCNK13, RBM12B-AS1, NRF1, SIRT4,
LBX1, CHAT, RNF2, IL27RA, RGS14, PCMT1, LGALS14, PLK4, MRNIP, TMEM121, S100A6, SPPL2B, ASCL2, PFN1, LMO1, KBTBD4, RAB30, BEAN1, RGR, ATP11A, GPR4, BEST1, TREX1, RAB3D, RAB2A,
MTHFR, KCNA4, LILRA1, OTUD7B, GUCY2D, IL33R, INSL6, ADRB1, LILRA5, KCNQ3, ZBP1, GRTP1, PRELID3B, BRSK2, ADAP2, HERC3, FBXO24, KDM4C, RAB7A, CTAGE11P, PSME2, CHRNA6, SLITRK2, ELOVL2, RMND5B,
EBNA1BP2, CPN1, IRGC, QPCTL, FGF18, ZNF335, MATN4, SSX5, SCCPDH, DDX28, CABP2, DVL2, MRPS18C, RSPH6A, PIGA, PPFIA2, SLC4A2, P2RY6, CEP152, EIF4G2, COL11A2, CEP43, DLGAP2, MTMR8, TSSK1B
